Organism: Homo sapiens
Source: Enrichr library LINCS L1000 Chem Pert
Set type: genes differentially expressed after treatment with a drug or compound
Resource: https://clue.io/

Up-regulated or higher (48):
- IFNGR1 (interferon gamma receptor 1)
- HPGD (15-hydroxyprostaglandin dehydrogenase)
- DEPTOR (DEP domain containing MTOR interacting protein)
- ACKR3 (atypical chemokine receptor 3)
- SCD (stearoyl-CoA desaturase)
- SLC2A3 (solute carrier family 2 member 3)
- ARID5B (AT-rich interaction domain 5B)
- SLC1A1 (solute carrier family 1 member 1)
- EAPP (E2F associated phosphoprotein)
- FOXO4 (forkhead box O4)
- FDFT1 (farnesyl-diphosphate farnesyltransferase 1)
- ACLY (ATP citrate lyase)
- SC5D (sterol-C5-desaturase)
- FOLR1 (folate receptor alpha)
- CA11 (carbonic anhydrase 11 (inactive))
- AQP1 (aquaporin 1 (Colton blood group))
- DDIT4 (DNA damage inducible transcript 4)
- TPP1 (tripeptidyl peptidase 1)
- TM7SF2 (transmembrane 7 superfamily member 2)
- CHI3L1 (chitinase 3 like 1)
- SAT1 (spermidine/spermine N1-acetyltransferase 1)
- MAN1A1 (mannosidase alpha class 1A member 1)
- PBXIP1 (PBX homeobox interacting protein 1)
- ARMCX1 (armadillo repeat containing X-linked 1)
- KLHL24 (kelch like family member 24)
- DHCR24 (24-dehydrocholesterol reductase)
- SERPINI1 (serpin family I member 1)
- MFAP5 (microfibril associated protein 5)
- CYP51A1 (cytochrome P450 family 51 subfamily A member 1)
- PECAM1 (platelet and endothelial cell adhesion molecule 1)
- BEX4 (brain expressed X-linked 4)
- CCNG2 (cyclin G2)
- LDLR (low density lipoprotein receptor)
- BNIP3L (BCL2 interacting protein 3 like)
- HBP1 (HMG-box transcription factor 1)
- GRN (granulin precursor)
- GPX3 (glutathione peroxidase 3)
- RBKS (ribokinase)
- INSIG1 (insulin induced gene 1)
- VCAM1 (vascular cell adhesion molecule 1)
- TSPAN13 (tetraspanin 13)
- H2BC5 (H2B clustered histone 5)
- ADD3 (adducin 3)
- DPP4 (dipeptidyl peptidase 4)
- GABARAPL1 (GABA type A receptor associated protein like 1)
- SELENOP (selenoprotein P)
- SOD2 (superoxide dismutase 2)
- TNFSF10 (TNF superfamily member 10)

Down-regulated or lower (41):
- APOBEC3B (apolipoprotein B mRNA editing enzyme catalytic subunit 3B)
- CCNA2 (cyclin A2)
- CCND1 (cyclin D1)
- CCNE2 (cyclin E2)
- CDC25A (cell division cycle 25A)
- CDK1 (cyclin dependent kinase 1)
- CENPU (centromere protein U)
- CEP55 (centrosomal protein 55)
- CTPS1 (CTP synthase 1)
- DKK1 (dickkopf Wnt signaling pathway inhibitor 1)
- DTL (denticleless E3 ubiquitin protein ligase adapter)
- F3 (coagulation factor III, tissue factor)
- FAR2 (fatty acyl-CoA reductase 2)
- FOSL1 (FOS like 1, AP-1 transcription factor subunit)
- GINS2 (GINS complex subunit 2)
- HMGB2 (high mobility group box 2)
- IGFBP5 (insulin like growth factor binding protein 5)
- ITGA6 (integrin subunit alpha 6)
- LMNB1 (lamin B1)
- MCM3 (minichromosome maintenance complex component 3)
- MELK (maternal embryonic leucine zipper kinase)
- MICAL2 (microtubule associated monooxygenase, calponin and LIM domain containing 2)
- MYBL1 (MYB proto-oncogene like 1)
- NAV3 (neuron navigator 3)
- NCAM1 (neural cell adhesion molecule 1)
- NCAPG2 (non-SMC condensin II complex subunit G2)
- NIBAN1 (niban apoptosis regulator 1)
- NR2F2 (nuclear receptor subfamily 2 group F member 2)
- NUSAP1 (nucleolar and spindle associated protein 1)
- PCLAF (PCNA clamp associated factor)
- PLAC8 (placenta associated 8)
- PRC1 (protein regulator of cytokinesis 1)
- PRKCA (protein kinase C alpha)
- PSMG1 (proteasome assembly chaperone 1)
- RRM2 (ribonucleotide reductase regulatory subunit M2)
- S100A2 (S100 calcium binding protein A2)
- SERPINE1 (serpin family E member 1)
- SRSF7 (serine and arginine rich splicing factor 7)
- STMN1 (stathmin 1)
- TOP2A (DNA topoisomerase II alpha)
- ZWINT (ZW10 interacting kinetochore protein)

Set: LJP005 MDAMB231 24H-PF-477736-10
